# Proglumide_NCI-H2030

Organism: Homo sapiens
Source: Harmonizome dataset Tahoe Therapeutics Tahoe 100M Perturbation Atlas
Set type: drug perturbation
Association: gene-drug perturbation associations by differential expression of gene following drug perturbation
Measurement: gene expression by RNA-seq

Proglumide perturbation in NCI-H2030 cell line (Tahoe Therapeutics)

Increased expression (100):
- AKAP12 (A-kinase anchoring protein 12)
- HSP90AB1 (heat shock protein 90 alpha family class B member 1)
- P4HB (prolyl 4-hydroxylase subunit beta)
- PABPC1 (poly(A) binding protein cytoplasmic 1)
- PPP3CA (protein phosphatase 3 catalytic subunit alpha)
- HSP90AA1 (heat shock protein 90 alpha family class A member 1)
- RPS2 (ribosomal protein S2)
- ERRFI1 (ERBB receptor feedback inhibitor 1)
- HSP90B1 (heat shock protein 90 beta family member 1)
- HNRNPC (heterogeneous nuclear ribonucleoprotein C)
- VMP1 (vacuole membrane protein 1)
- WDR43 (WD repeat domain 43)
- WAC (WW domain containing adaptor with coiled-coil)
- ARIH1 (ariadne RBR E3 ubiquitin protein ligase 1)
- SETD5 (SET domain containing 5)
- PDIA6 (protein disulfide isomerase family A member 6)
- CITED2 (Cbp/p300 interacting transactivator with ED-rich tail 2)
- PLS3 (plastin 3)
- KTN1 (kinectin 1)
- PUM1 (pumilio RNA binding family member 1)
- CRIM1 (cysteine rich transmembrane BMP regulator 1)
- SLC2A3 (solute carrier family 2 member 3)
- NUP58 (nucleoporin 58)
- RNF145 (ring finger protein 145)
- NPM1 (nucleophosmin 1)
- ERBIN (erbb2 interacting protein)
- HNRNPU (heterogeneous nuclear ribonucleoprotein U)
- LOC102724023 (glutamine amidotransferase class 1 domain containing 3B)
- NFAT5 (nuclear factor of activated T cells 5)
- RBM25 (RNA binding motif protein 25)
- BRD2 (bromodomain containing 2)
- SRRM1 (serine and arginine repetitive matrix 1)
- CCT5 (chaperonin containing TCP1 subunit 5)
- RHOA (ras homolog family member A)
- GOLGA4 (golgin A4)
- UBR5 (ubiquitin protein ligase E3 component n-recognin 5)
- RPS7 (ribosomal protein S7)
- MAP1LC3B (microtubule associated protein 1 light chain 3 beta)
- FNBP1L (formin binding protein 1 like)
- YTHDC1 (YTH N6-methyladenosine RNA binding protein C1)
- CSNK1A1 (casein kinase 1 alpha 1)
- TPM3 (tropomyosin 3)
- YME1L1 (YME1 like 1 ATPase)
- ARHGAP29 (Rho GTPase activating protein 29)
- PPP1R15A (protein phosphatase 1 regulatory subunit 15A)
- MSN (moesin)
- SEC31A (SEC31 homolog A, COPII component)
- ZC3H15 (zinc finger CCCH-type containing 15)
- TPD52 (tumor protein D52)
- BCLAF1 (BCL2 associated transcription factor 1)
- DHX15 (DEAH-box helicase 15)
- MLLT10 (MLLT10 histone lysine methyltransferase DOT1L cofactor)
- PCBP2 (poly(rC) binding protein 2)
- GPBP1 (GC-rich promoter binding protein 1)
- SRP54 (signal recognition particle 54)
- CLU (clusterin)
- ANP32B (acidic nuclear phosphoprotein 32 family member B)
- PUM2 (pumilio RNA binding family member 2)
- CCNL1 (cyclin L1)
- PPP2R2A (protein phosphatase 2 regulatory subunit Balpha)
- NUP153 (nucleoporin 153)
- HADHA (hydroxyacyl-CoA dehydrogenase trifunctional multienzyme complex subunit alpha)
- UBA6 (ubiquitin like modifier activating enzyme 6)
- PAWR (pro-apoptotic WT1 regulator)
- HNRNPR (heterogeneous nuclear ribonucleoprotein R)
- EIF4B (eukaryotic translation initiation factor 4B)
- KIF5B (kinesin family member 5B)
- MIER1 (MIER1 transcriptional regulator)
- PA2G4 (proliferation-associated 2G4)
- PNN (pinin, desmosome associated protein)
- ASXL1 (ASXL transcriptional regulator 1)
- BNIP3L (BCL2 interacting protein 3 like)
- GTPBP4 (GTP binding protein 4)
- TMF1 (TATA element modulatory factor 1)
- SRSF11 (serine and arginine rich splicing factor 11)
- PRKRIP1 (PRKR interacting protein 1)
- SMURF2 (SMAD specific E3 ubiquitin protein ligase 2)
- USP15 (ubiquitin specific peptidase 15)
- GPRC5A (G protein-coupled receptor class C group 5 member A)
- PRP4K (pre-mRNA processing factor kinase PRP4K)
- DDX24 (DEAD-box helicase 24)
- SET (SET nuclear proto-oncogene)
- STAT3 (signal transducer and activator of transcription 3)
- RSL1D1 (ribosomal L1 domain containing 1)
- TMEM41B (transmembrane protein 41B)
- RAB1A (RAB1A, member RAS oncogene family)
- PDIA3 (protein disulfide isomerase family A member 3)
- FERMT2 (FERM domain containing kindlin 2)
- INO80 (INO80 complex ATPase subunit)
- P4HA1 (prolyl 4-hydroxylase subunit alpha 1)
- TMA7 (translation machinery associated 7 homolog)
- SSRP1 (structure specific recognition protein 1)
- EIF3A (eukaryotic translation initiation factor 3 subunit A)
- NCEH1 (neutral cholesterol ester hydrolase 1)
- YWHAE (tyrosine 3-monooxygenase/tryptophan 5-monooxygenase activation protein epsilon)
- CYP51A1 (cytochrome P450 family 51 subfamily A member 1)
- FOXJ3 (forkhead box J3)
- TMEM87A (transmembrane protein 87A)
- EIF3E (eukaryotic translation initiation factor 3 subunit E)
- UTP6 (UTP6 small subunit processome component)

Decreased expression (100):
GRAMD1B, MT2A, PDE4D, ROBO2, TMSB10, THSD4, VIM, FTH1, PITPNC1, TXNRD1, PM20D1, DOCK4, WWOX, BICC1, GAPDH, OSMR, DYNC1H1, FNDC3B, RPLP1, FTL, TM4SF1, CMIP, HNRNPA2B1, ASPH, RPL19,
RAD51B, BIRC3, IMMP2L, RPL35A, DST, NNMT, MAML3, IGF2, TFPI2, COXFA4L3, VPS13B, NRG1, YWHAZ, RPS21, SHANK2, SEMA3A, RPL23, GLIS3, SVIL, RPS24, RPL4, SIPA1L1, TTC28, CXCL8, APP,
LOC112694756, CYP24A1, TPT1, FAM107B, RNF213, SOD2, HNRNPH1, ASAP1, NCOA7, ATXN1, TFPI, AHNAK, CFLAR, ARHGAP26, FHIT, NHSL1, PTP4A1, RPS5, NAV3, CENPF, BABAM2, EHBP1, PFKP, ITGA2, PKM,
EFNA5, RPS27A, LGALS1, CSGALNACT1, ACTG1, ERO1A, RPL30, SLC38A2, MAP3K20, AGO2, RPL9, BIRC2, SMYD3, PRKN, RAD21, RPS19, ITFG1, ITGB1, AGAP1, EXOC4, LRMDA, FGB, IGF1R, RPL12, RERE
